alpha-yohimbine-2778
Homo sapiens, Harmonizome dataset CMAP Signatures of Differentially Expressed Genes for Small Molecules

Set type: small molecule perturbation
Association: gene-small molecule associations by differential expression of gene following small molecule perturbation
Measurement: gene expression by microarray

Increased expression (99):
ACSBG2, ADCY3, ALCAM, ANGPTL2, APBB3, APP, ARHGDIB, ATF6B, BCL2L10, BRF1, BRINP2, BTG2, CABP1, CACNA1D, CACNG1, CBFA2T2, CEACAM5, CFAP410, CGA, CLMN, CNTN1, CNTNAP2, CTDP1, DCAF15, DOK4,
DYRK1A, EGF, ENO3, EPOR, EXT1, FRMD8, GATA4, GNG13, GPER1, GPR22, GRIP2, H3C12, IL1B, IL6ST, ITGA3, JPT2, KBTBD11, KDM4C, KRT19P2, L3MBTL1, LAIR2, LENEP, LGALS4, LHFPL2, LIMCH1,
LMAN1, MAN2A2, MAP4, MAPK10, MAPK8, MAPK8IP3, MON2, MTA2, MZT2B, NFKBIB, NLRX1, NPHP1, OAZ3, OR10J1, OVGP1, PAX5, PCSK6, PHC3, PPFIA3, PRDM2, PRKAR1B, RFXAP, RNF2, RPS6KA2, RTN2,
SCUBE3, SLC1A4, SLC35E2A, SMYD2, SNTG1, SOX12, SP1, SPAM1, STK4, STMN1, SULF1, SYNJ1, TGM2, TH, TJAP1, TNFRSF21, TNFRSF25, TYMS, VDR, WDFY3, WIPI2, ZDHHC14, ZNF442, ZNF710

Decreased expression (98):
ABHD18 ACTL8 ACTR8 ADGRE5 ATP8B2 B9D2 BAGE CBX8 CCDC85C CCNO CDKN2D CHKB CLCN6 CORT DAPP1 DNAJA4 DNAJC24 DNM1 DRC8 DVL1 DYRK4 DZANK1 ERN2 F3 FAM53B
FOXN2 GINS4 GNL3LP1 GPR143 GSTA4 GTF2H3 GUSBP3 H2AC16 HCFC1 HIRA HMOX1 HOXC5 IFT22 IFT70A IL22 INPP5E KCTD7 KLHL25 KRI1 KRT86 LHX6 LINC03124 LRCH3 LZTS3 MAP3K6
MYO1E N4BP3 NCALD NEAT1 NECTIN3 NIPAL2 NPTX1 NT5E ONECUT2 OSMR PC PCDHA9 PLA2G3 PLCB3 PLD3 PP14571 PPIP5K1 PRELID3A PRRG2 PTK6 RAB8B RPAP1 RPH3AL SCN1B SERPINF1
SLC12A8 SLC25A22 SOWAHC SPINK5 STIM1 STON1 TAGLN TCP10L3 TICAM1 TMSB15A TNKS2 UAP1L1 USP36 VEZT XRCC2 ZBTB22 ZBTB48 ZNF205 ZNF324 ZNF652 ZNF862 ZSCAN31 ZW10
